# CPC013 MCF7 6H-BRD-K58347372-10.0

Organism: Homo sapiens
Source: Enrichr library LINCS L1000 Chem Pert
Set type: genes differentially expressed after treatment with a drug or compound
Resource: https://clue.io/

Up-regulated or higher (18):
- TRIM13 (tripartite motif containing 13)
- REX1BD (required for excision 1-B domain containing)
- TG (thyroglobulin)
- SMNDC1 (survival motor neuron domain containing 1)
- MELK (maternal embryonic leucine zipper kinase)
- APMAP (adipocyte plasma membrane associated protein)
- UGDH (UDP-glucose 6-dehydrogenase)
- HNRNPA3 (heterogeneous nuclear ribonucleoprotein A3)
- ANGPT2 (angiopoietin 2)
- TBC1D1 (TBC1 domain family member 1)
- ATP6V1E1 (ATPase H+ transporting V1 subunit E1)
- ADH5 (alcohol dehydrogenase 5 (class III), chi polypeptide)
- IGHM (immunoglobulin heavy constant mu)
- AK2 (adenylate kinase 2)
- STK10 (serine/threonine kinase 10)
- ARID4B (AT-rich interaction domain 4B)
- ITGB5 (integrin subunit beta 5)
- CLN5 (CLN5 lysosomal BMP synthase)

Down-regulated or lower (16):
AFF1, ANK1, BEX4, EGFR, FMO2, IFT122, OXA1L, RNASEH2A, RNH1, SERPINB13, WASHC3, ZSCAN18, ZSCAN2, ZSCAN5A, ZWILCH, ZXDC
